Ornidazole_CHP-212
Homo sapiens, Harmonizome dataset Tahoe Therapeutics Tahoe 100M Perturbation Atlas

Ornidazole perturbation in CHP-212 cell line (Tahoe Therapeutics)

Set type: drug perturbation
Association: gene-drug perturbation associations by differential expression of gene following drug perturbation
Measurement: gene expression by RNA-seq

Increased expression (100):
- FAM13A (family with sequence similarity 13 member A)
- MEF2A (myocyte enhancer factor 2A)
- TOP2A (DNA topoisomerase II alpha)
- UBR5 (ubiquitin protein ligase E3 component n-recognin 5)
- LUC7L3 (LUC7 like 3 pre-mRNA splicing factor)
- HELZ (helicase with zinc finger)
- NFAT5 (nuclear factor of activated T cells 5)
- LSAMP (limbic system associated membrane protein)
- GULP1 (GULP PTB domain containing engulfment adaptor 1)
- GBE1 (1,4-alpha-glucan branching enzyme 1)
- SETD5 (SET domain containing 5)
- HSP90AA1 (heat shock protein 90 alpha family class A member 1)
- IGF2 (insulin like growth factor 2)
- MSI2 (musashi RNA binding protein 2)
- FNDC3B (fibronectin type III domain containing 3B)
- RBPJ (recombination signal binding protein for immunoglobulin kappa J region)
- RNF145 (ring finger protein 145)
- VEGFA (vascular endothelial growth factor A)
- WAC (WW domain containing adaptor with coiled-coil)
- REV3L (REV3 like, DNA directed polymerase zeta catalytic subunit)
- ZMIZ1 (zinc finger MIZ-type containing 1)
- ASPM (assembly factor for spindle microtubules)
- PCDH9 (protocadherin 9)
- CENPF (centromere protein F)
- HNRNPA1 (heterogeneous nuclear ribonucleoprotein A1)
- MYH9 (myosin heavy chain 9)
- NDRG1 (N-myc downstream regulated 1)
- P4HA1 (prolyl 4-hydroxylase subunit alpha 1)
- B2M (beta-2-microglobulin)
- PTPRM (protein tyrosine phosphatase receptor type M)
- VMP1 (vacuole membrane protein 1)
- QKI (QKI, KH domain containing RNA binding)
- SIK3 (SIK family kinase 3)
- MACF1 (microtubule actin crosslinking factor 1)
- NUCKS1 (nuclear casein kinase and cyclin dependent kinase substrate 1)
- PDE4D (phosphodiesterase 4D)
- MKI67 (marker of proliferation Ki-67)
- WSB1 (WD repeat and SOCS box containing 1)
- GPBP1 (GC-rich promoter binding protein 1)
- LINGO2 (leucine rich repeat and Ig domain containing 2)
- NPEPPS (aminopeptidase puromycin sensitive)
- WDR45B (WD repeat domain 45B)
- TCF7L2 (transcription factor 7 like 2)
- PKM (pyruvate kinase M1/2)
- PFKFB4 (6-phosphofructo-2-kinase/fructose-2,6-biphosphatase 4)
- C1orf21 (chromosome 1 open reading frame 21)
- CDC27 (cell division cycle 27)
- EXT1 (exostosin glycosyltransferase 1)
- ZNF148 (zinc finger protein 148)
- SLITRK6 (SLIT and NTRK like family member 6)
- RPS3 (ribosomal protein S3)
- MLLT10 (MLLT10 histone lysine methyltransferase DOT1L cofactor)
- RPL3 (ribosomal protein L3)
- HILPDA (hypoxia inducible lipid droplet associated)
- GAPDH (glyceraldehyde-3-phosphate dehydrogenase)
- ANTXR1 (ANTXR cell adhesion molecule 1)
- HNRNPDL (heterogeneous nuclear ribonucleoprotein D like)
- TPR (translocated promoter region, nuclear basket protein)
- KDM2A (lysine demethylase 2A)
- HIVEP2 (HIVEP zinc finger 2)
- CADM1 (cell adhesion molecule 1)
- ST6GALNAC3 (ST6 N-acetylgalactosaminide alpha-2,6-sialyltransferase 3)
- CCNY (cyclin Y)
- CNOT1 (CCR4-NOT transcription complex subunit 1)
- KTN1 (kinectin 1)
- RUNX1 (RUNX family transcription factor 1)
- PHIP (PHIP subunit of CUL4-Ring ligase complex)
- PTPRD (protein tyrosine phosphatase receptor type D)
- IL1RAPL1 (interleukin 1 receptor accessory protein like 1)
- SEC31A (SEC31 homolog A, COPII component)
- BRWD1 (bromodomain and WD repeat domain containing 1)
- HNRNPA2B1 (heterogeneous nuclear ribonucleoprotein A2/B1)
- PBX1 (PBX homeobox 1)
- ITPRID2 (ITPR interacting domain containing 2)
- ARHGEF12 (Rho guanine nucleotide exchange factor 12)
- KCTD3 (potassium channel tetramerization domain containing 3)
- RSF1 (remodeling and spacing factor 1)
- PICALM (phosphatidylinositol binding clathrin assembly protein)
- RBM6 (RNA binding motif protein 6)
- DTNA (dystrobrevin alpha)
- TIMP3 (TIMP metallopeptidase inhibitor 3)
- COPA (coat protein complex I subunit alpha)
- BNIP3 (BCL2 interacting protein 3)
- RTN4 (reticulon 4)
- HSPA8 (heat shock protein family A (Hsp70) member 8)
- SPARC (secreted protein acidic and cysteine rich)
- ASCC3 (activating signal cointegrator 1 complex subunit 3)
- GIGYF2 (GRB10 interacting GYF protein 2)
- PDS5B (PDS5 cohesin associated factor B)
- KDM6A (lysine demethylase 6A)
- TIMP2 (TIMP metallopeptidase inhibitor 2)
- SLC2A3 (solute carrier family 2 member 3)
- CASC3 (CASC3 exon junction complex subunit)
- ARHGAP9 (Rho GTPase activating protein 9)
- CSNK1A1 (casein kinase 1 alpha 1)
- PACS1 (phosphofurin acidic cluster sorting protein 1)
- PCBP3 (poly(rC) binding protein 3)
- ZCCHC7 (zinc finger CCHC-type containing 7)
- SBF2 (SET binding factor 2)
- TPM1 (tropomyosin 1)

Decreased expression (100):
FMN1, TRIB2, HSPA5, COL1A1, MAP1B, COL3A1, TPST1, EEF2, DDX1, RNF213, RIGI, GNAS, LGR5, SCD, AHNAK, RPLP1, RPL38, ARF1, FKBP10, FTH1, CD55, NALF1, TMTC2, CRABP2, VGF,
STAT1, GAB2, TNFRSF19, IFI16, MAN1A1, LMAN1, RPL23, CDH10, CCDC47, UNC5C, RBMS3, PRSS12, PTPRK, AOPEP, HAND2, PDE3A, RPS24, CHD1, TOX, YWHAZ, HIF1A, SCN9A, CUL1, MMP2, PHF3,
KLF6, DDX5, RPS6, TPT1, LOC112694756, IQGAP1, AKAP12, HBP1, HMGA1, TRIP12, RUNX1T1, ATP5F1B, HS3ST3A1, NEK1, S100A6, ACTG1, RSL1D1, ANKRD10, RHOBTB3, ZNF804A, EIF4A2, ARID5B, GLCCI1, GOSR2, TNFRSF10B,
MORF4L2, FRS2, HDLBP, MYL12A, ZC3HAV1, CLTC, LRFN5, AP1G1, FOXK2, SDK1, KLHL24, MGAT5, BLZF1, ATF6, WARS1, ZNF609, MAN2A1, PARP4, TAX1BP1, SOX4, METTL16, RPL23A, BSG, SLC38A1, ARPC5
